Gene set: LJP006 MCF10A 24H-selumetinib-0.12
Species: Homo sapiens
Database: Enrichr library LINCS L1000 Chem Pert
Set type: genes differentially expressed after treatment with a drug or compound
Resource: https://clue.io/

Up-regulated or higher (144):
- CYB5A (cytochrome b5 type A)
- MYL9 (myosin light chain 9)
- DNAJB2 (DnaJ heat shock protein family (Hsp40) member B2)
- S100A14 (S100 calcium binding protein A14)
- SCPEP1 (serine carboxypeptidase 1)
- KRT19 (keratin 19)
- AHNAK (AHNAK nucleoprotein)
- GSTM3 (glutathione S-transferase mu 3)
- DDR1 (discoidin domain receptor tyrosine kinase 1)
- RASL11B (RAS like family 11 member B)
- JUP (junction plakoglobin)
- AHNAK2 (AHNAK nucleoprotein 2)
- SCD (stearoyl-CoA desaturase)
- CBLB (Cbl proto-oncogene B)
- MTSS1 (MTSS I-BAR domain containing 1)
- GABRP (gamma-aminobutyric acid type A receptor subunit pi)
- RARRES1 (retinoic acid receptor responder 1)
- IL1B (interleukin 1 beta)
- CXCL12 (C-X-C motif chemokine ligand 12)
- C1R (complement C1r)
- ITGB4 (integrin subunit beta 4)
- OSR2 (odd-skipped related transciption factor 2)
- SCNN1A (sodium channel epithelial 1 subunit alpha)
- IFITM2 (interferon induced transmembrane protein 2)
- NDRG1 (N-myc downstream regulated 1)
- IRF6 (interferon regulatory factor 6)
- IFITM1 (interferon induced transmembrane protein 1)
- ORAI3 (ORAI calcium release-activated calcium modulator 3)
- RASSF2 (Ras association domain family member 2)
- ADH1B (alcohol dehydrogenase 1B (class I), beta polypeptide)
- TRIM29 (tripartite motif containing 29)
- PLEK (pleckstrin)
- ADIRF (adipogenesis regulatory factor)
- RABGAP1L (RAB GTPase activating protein 1 like)
- GSN (gelsolin)
- H2BC5 (H2B clustered histone 5)
- CLU (clusterin)
- VAMP8 (vesicle associated membrane protein 8)
- DEFB1 (defensin beta 1)
- PEX11A (peroxisomal biogenesis factor 11 alpha)
- FBLN1 (fibulin 1)
- SPINT2 (serine peptidase inhibitor, Kunitz type 2)
- PLCB1 (phospholipase C beta 1)
- PDLIM1 (PDZ and LIM domain 1)
- CD24 (CD24 molecule)
- SLC16A7 (solute carrier family 16 member 7)
- SOD2 (superoxide dismutase 2)
- IFI6 (interferon alpha inducible protein 6)
- AOX1 (aldehyde oxidase 1)
- LEPR (leptin receptor)
- HSPB1 (heat shock protein family B (small) member 1)
- DEPP1 (DEPP autophagy regulator 1)
- CAPN1 (calpain 1)
- PTGS1 (prostaglandin-endoperoxide synthase 1)
- DCN (decorin)
- SYNPO (synaptopodin)
- JAM2 (junctional adhesion molecule 2)
- TP53I3 (tumor protein p53 inducible protein 3)
- TXNIP (thioredoxin interacting protein)
- DRC9 (dynein regulatory complex subunit 9)
- OLR1 (oxidized low density lipoprotein receptor 1)
- ASCL1 (achaete-scute family bHLH transcription factor 1)
- HCLS1 (hematopoietic cell-specific Lyn substrate 1)
- PPIC (peptidylprolyl isomerase C)
- TRIM22 (tripartite motif containing 22)
- MME (membrane metalloendopeptidase)
- TSC22D3 (TSC22 domain family member 3)
- STC2 (stanniocalcin 2)
- SLC2A5 (solute carrier family 2 member 5)
- FADS3 (fatty acid desaturase 3)
- CFB (complement factor B)
- RGS2 (regulator of G protein signaling 2)
- SYBU (syntabulin)
- LGALS3BP (galectin 3 binding protein)
- CELF2 (CUGBP Elav-like family member 2)
- CD47 (CD47 molecule)
- SERPINA3 (serpin family A member 3)
- PDZD2 (PDZ domain containing 2)
- MATN2 (matrilin 2)
- DHCR24 (24-dehydrocholesterol reductase)
- WIPI1 (WD repeat domain, phosphoinositide interacting 1)
- FBLN5 (fibulin 5)
- ADCY9 (adenylate cyclase 9)
- MUC1 (mucin 1, cell surface associated)
- PSG5 (pregnancy specific beta-1-glycoprotein 5)
- CRYAB (crystallin alpha B)
- PDCD4 (programmed cell death 4)
- ABHD4 (abhydrolase domain containing 4, N-acyl phospholipase B)
- GATA6 (GATA binding protein 6)
- UCP2 (uncoupling protein 2)
- PPL (periplakin)
- QPRT (quinolinate phosphoribosyltransferase)
- TCEAL4 (transcription elongation factor A like 4)
- FXYD3 (FXYD domain containing ion transport regulator 3)
- KRT6A (keratin 6A)
- ABLIM1 (actin binding LIM protein 1)
- SERPINF1 (serpin family F member 1)
- GPRC5B (G protein-coupled receptor class C group 5 member B)
- CSTA (cystatin A)
- GPM6B (glycoprotein M6B)
- C1S (complement C1s)
- ALDH2 (aldehyde dehydrogenase 2 family member)
- VTCN1 (V-set domain containing T cell activation inhibitor 1)
- PAPSS2 (3'-phosphoadenosine 5'-phosphosulfate synthase 2)
- NR2F2 (nuclear receptor subfamily 2 group F member 2)
- PNRC1 (proline rich nuclear receptor coactivator 1)
- MVP (major vault protein)
- SPINT1 (serine peptidase inhibitor, Kunitz type 1)
- PYCARD (PYD and CARD domain containing)
- CFD (complement factor D)
- H2BC12 (H2B clustered histone 12)
- NUPR1 (nuclear protein 1, transcriptional regulator)
- RUNX1T1 (RUNX1 partner transcriptional co-repressor 1)
- C3 (complement C3)
- DSP (desmoplakin)
- MEIS1 (Meis homeobox 1)
- PDGFRA (platelet derived growth factor receptor alpha)
- SYNE2 (spectrin repeat containing nuclear envelope protein 2)
- SH3YL1 (SH3 and SYLF domain containing 1)
- TNS1 (tensin 1)
- ANXA4 (annexin A4)
- STXBP2 (syntaxin binding protein 2)
- OPTN (optineurin)
- H2AC6 (H2A clustered histone 6)
- PDGFD (platelet derived growth factor D)
- APOD (apolipoprotein D)
- ASS1 (argininosuccinate synthase 1)
- EFNA1 (ephrin A1)
- HILPDA (hypoxia inducible lipid droplet associated)
- SEL1L3 (SEL1L family member 3)
- GM2A (ganglioside GM2 activator)
- IFIT1 (interferon induced protein with tetratricopeptide repeats 1)
- CCN3 (cellular communication network factor 3)
- SOX4 (SRY-box transcription factor 4)
- ACKR3 (atypical chemokine receptor 3)
- HSPB8 (heat shock protein family B (small) member 8)
- TMT1A (thiol methyltransferase 1A)
- ISG15 (ISG15 ubiquitin like modifier)
- SSBP2 (single stranded DNA binding protein 2)
- EXPH5 (exophilin 5)
- PBXIP1 (PBX homeobox interacting protein 1)
- IFI27 (interferon alpha inducible protein 27)
- BTG1 (BTG anti-proliferation factor 1)
- RARRES2 (retinoic acid receptor responder 2)

Down-regulated or lower (97):
- DCBLD2 (discoidin, CUB and LCCL domain containing 2)
- IGHD (immunoglobulin heavy constant delta)
- DBF4 (DBF4-CDC7 kinase regulatory subunit)
- MCM2 (minichromosome maintenance complex component 2)
- STEAP1 (STEAP family member 1)
- GINS2 (GINS complex subunit 2)
- CEP55 (centrosomal protein 55)
- MAD2L1 (mitotic arrest deficient 2 like 1)
- PHLDA2 (pleckstrin homology like domain family A member 2)
- TYMS (thymidylate synthetase)
- MCM3 (minichromosome maintenance complex component 3)
- NT5E (5'-nucleotidase ecto)
- SLC20A1 (solute carrier family 20 member 1)
- ANP32E (acidic nuclear phosphoprotein 32 family member E)
- HMGA2 (high mobility group AT-hook 2)
- AREG (amphiregulin)
- HSP90AA1 (heat shock protein 90 alpha family class A member 1)
- ETV5 (ETS variant transcription factor 5)
- EGR2 (early growth response 2)
- ASPM (assembly factor for spindle microtubules)
- DTL (denticleless E3 ubiquitin protein ligase adapter)
- CDC6 (cell division cycle 6)
- PLK1 (polo like kinase 1)
- FOXM1 (forkhead box M1)
- CENPF (centromere protein F)
- TOP2A (DNA topoisomerase II alpha)
- FN1 (fibronectin 1)
- CDC25A (cell division cycle 25A)
- MCM7 (minichromosome maintenance complex component 7)
- GTSE1 (G2 and S-phase expressed 1)
- TPX2 (TPX2 microtubule nucleation factor)
- PRKD3 (protein kinase D3)
- LBR (lamin B receptor)
- MCM6 (minichromosome maintenance complex component 6)
- RRM2 (ribonucleotide reductase regulatory subunit M2)
- PHLDA1 (pleckstrin homology like domain family A member 1)
- TMEM158 (transmembrane protein 158)
- DHFR (dihydrofolate reductase)
- TACC3 (transforming acidic coiled-coil containing protein 3)
- CENPU (centromere protein U)
- MALL (mal, T cell differentiation protein like)
- FKBP11 (FKBP prolyl isomerase 11)
- GINS1 (GINS complex subunit 1)
- ASF1B (anti-silencing function 1B histone chaperone)
- MCM4 (minichromosome maintenance complex component 4)
- TNC (tenascin C)
- CXCL1 (C-X-C motif chemokine ligand 1)
- IFRD2 (interferon related developmental regulator 2)
- UBE2S (ubiquitin conjugating enzyme E2 S)
- EGR3 (early growth response 3)
- DONSON (DNA replication fork stabilization factor DONSON)
- UAP1 (UDP-N-acetylglucosamine pyrophosphorylase 1)
- USP1 (ubiquitin specific peptidase 1)
- RANBP1 (RAN binding protein 1)
- NUSAP1 (nucleolar and spindle associated protein 1)
- ETV1 (ETS variant transcription factor 1)
- EZH2 (enhancer of zeste 2 polycomb repressive complex 2 subunit)
- RRM1 (ribonucleotide reductase catalytic subunit M1)
- AURKA (aurora kinase A)
- EXO1 (exonuclease 1)
- IER3 (immediate early response 3)
- CENPN (centromere protein N)
- NDC80 (NDC80 kinetochore complex component)
- EIF5 (eukaryotic translation initiation factor 5)
- MYBL2 (MYB proto-oncogene like 2)
- ANP32B (acidic nuclear phosphoprotein 32 family member B)
- H4C3 (H4 clustered histone 3)
- POLE2 (DNA polymerase epsilon 2, accessory subunit)
- STX1A (syntaxin 1A)
- CDC20 (cell division cycle 20)
- TXN (thioredoxin)
- CSE1L (chromosome segregation 1 like)
- CCNA2 (cyclin A2)
- HBEGF (heparin binding EGF like growth factor)
- CD44 (CD44 molecule (IN blood group))
- MELK (maternal embryonic leucine zipper kinase)
- DUSP6 (dual specificity phosphatase 6)
- EGR1 (early growth response 1)
- AURKB (aurora kinase B)
- DLGAP5 (DLG associated protein 5)
- FEN1 (flap structure-specific endonuclease 1)
- NETO2 (neuropilin and tolloid like 2)
- KIF14 (kinesin family member 14)
- CENPA (centromere protein A)
- LIG1 (DNA ligase 1)
- YKT6 (YKT6 vesicular SNARE protein)
- ZWINT (ZW10 interacting kinetochore protein)
- SPRY2 (sprouty RTK signaling antagonist 2)
- DUSP4 (dual specificity phosphatase 4)
- MCM10 (minichromosome maintenance 10 replication initiation factor)
- CDC45 (cell division cycle 45)
- SUV39H1 (SUV39H1 histone lysine methyltransferase)
- MCM5 (minichromosome maintenance complex component 5)
- FOSL1 (FOS like 1, AP-1 transcription factor subunit)
- ENPP1 (ectonucleotide pyrophosphatase/phosphodiesterase 1)
- CDK1 (cyclin dependent kinase 1)
- CCND1 (cyclin D1)
